Organism: Homo sapiens
Source: Enrichr library LINCS L1000 Chem Pert
Set type: genes differentially expressed after treatment with a drug or compound
Resource: https://clue.io/

Up-regulated or higher (74):
PPP1R17, RENBP, ZRSR2, TRIM13, SLC5A6, ATP9A, CCHCR1, IL13RA1, BUB1, ATP6V0E1, RUVBL1, ARHGAP35, ATP6V1E1, ZNF93, POLR1HASP, AAGAB, ZNHIT1, ZP2, FRZB, LGI1, NR4A3, ZSCAN16, PPFIBP2, XRCC4, ZZEF1,
ATP2B1, ZYX, ALOX5AP, CCL18, ZZZ3, PPIA, ARFIP1, ZSCAN12, PNLIPRP2, CASP6, FRMPD1, ZNF646, IRS1, CYP51A1, APOD, ZNF839, ZNF84, MTMR7, NOX1, ING1, RARB, ARID5B, ZNRF4, TNK2, SEC23A,
NOL3, ZPBP, PRSS1, ITGA10, FBXL12, INF2, TGM2, EHD2, BTBD2, RAB11FIP2, CEP164, TMEM109, NR2F6, FOXJ3, TDRD3, NCR3, IL6, COPZ2, DHTKD1, DISC1, DYNLL1, ETV5, RASGRF1, APOC4

Down-regulated or lower (75):
- AAK1 (AP2 associated kinase 1)
- ABCA5 (ATP binding cassette subfamily A member 5)
- ABCA6 (ATP binding cassette subfamily A member 6)
- ADGRE5 (adhesion G protein-coupled receptor E5)
- AKR1A1 (aldo-keto reductase family 1 member A1)
- APEH (acylaminoacyl-peptide hydrolase)
- ARHGAP19 (Rho GTPase activating protein 19)
- ASPN (asporin)
- ASS1 (argininosuccinate synthase 1)
- ATAD2 (ATPase family AAA domain containing 2)
- ATG12 (autophagy related 12)
- ATXN10 (ataxin 10)
- B3GALT1 (beta-1,3-galactosyltransferase 1)
- BRD3OS (BRD3 opposite strand)
- CARMIL1 (capping protein regulator and myosin 1 linker 1)
- CAT (catalase)
- CBLL1 (Cbl proto-oncogene like 1)
- CCDC81 (coiled-coil domain containing 81)
- CCNC (cyclin C)
- CCNF (cyclin F)
- CD84 (CD84 molecule)
- CDC14B (cell division cycle 14B)
- CHML (CHM like Rab escort protein)
- CMAS (cytidine monophosphate N-acetylneuraminic acid synthetase)
- CMPK1 (cytidine/uridine monophosphate kinase 1)
- CNOT6 (CCR4-NOT transcription complex subunit 6)
- COQ6 (coenzyme Q6, monooxygenase)
- CPNE3 (copine 3)
- CRLF1 (cytokine receptor like factor 1)
- CYP3A43 (cytochrome P450 family 3 subfamily A member 43)
- DNAJC4 (DnaJ heat shock protein family (Hsp40) member C4)
- DNMT1 (DNA methyltransferase 1)
- DNTTIP2 (deoxynucleotidyltransferase terminal interacting protein 2)
- DPYD (dihydropyrimidine dehydrogenase)
- DSN1 (DSN1 component of MIS12 kinetochore complex)
- EAF2 (ELL associated factor 2)
- EIF4B (eukaryotic translation initiation factor 4B)
- EIF4EBP1 (eukaryotic translation initiation factor 4E binding protein 1)
- FAM120A (family with sequence similarity 120 member A)
- FASTKD5 (FASTK mitochondrial RNA regulator 5)
- FGFR4 (fibroblast growth factor receptor 4)
- FPGS (folylpolyglutamate synthase)
- GZMK (granzyme K)
- HHEX (hematopoietically expressed homeobox)
- HOMER2 (homer scaffold protein 2)
- KCNK7 (potassium two pore domain channel subfamily K member 7)
- LAMP2 (lysosome associated membrane protein 2)
- LYRM1 (LYR motif containing 1)
- MSX1 (msh homeobox 1)
- MVB12B (multivesicular body subunit 12B)
- MYCBP2 (MYC binding protein 2)
- NR3C1 (nuclear receptor subfamily 3 group C member 1)
- NRXN2 (neurexin 2)
- OGT (O-linked N-acetylglucosamine (GlcNAc) transferase)
- OXCT1 (3-oxoacid CoA-transferase 1)
- PGRMC1 (progesterone receptor membrane component 1)
- PPID (peptidylprolyl isomerase D)
- PRPF18 (pre-mRNA processing factor 18)
- PTK2B (protein tyrosine kinase 2 beta)
- PTPN13 (protein tyrosine phosphatase non-receptor type 13)
- SEC61A2 (SEC61 translocon subunit alpha 2)
- SFRP1 (secreted frizzled related protein 1)
- SNTB2 (syntrophin beta 2)
- STX1A (syntaxin 1A)
- TMEM258 (transmembrane protein 258)
- ZNF33B (zinc finger protein 33B)
- ZNF407 (zinc finger protein 407)
- ZSCAN18 (zinc finger and SCAN domain containing 18)
- ZSCAN2 (zinc finger and SCAN domain containing 2)
- ZSCAN5A (zinc finger and SCAN domain containing 5A)
- ZSWIM1 (zinc finger SWIM-type containing 1)
- ZWILCH (zwilch kinetochore protein)
- ZWINT (ZW10 interacting kinetochore protein)
- ZXDB (zinc finger X-linked duplicated B)
- ZXDC (ZXD family zinc finger C)

Gene set: CPC006 SKLU1 6H-rho kinase inhibitor iii [rockout]-10.0
